Organism: Homo sapiens
Source: Harmonizome dataset LINCS L1000 CMAP Chemical Perturbation Consensus Signatures
Set type: small molecule perturbation
Association: gene-small molecule associations by differential expression of gene following small molecule perturbation
Measurement: gene expression by L1000 assay

Increased expression (243):
CAB39, FRK, FMO5, LINS1, SNX2, UTP6, CD1E, RAMP1, LYST, DCT, TAX1BP1, AOC2, SECTM1, SLC35A1, ZNF280A, DLX2, H2BC21, NAA11, PEX11A, NECAP2, CD1A, SPINK4, SRP14, ADAMDEC1, SERPINB7,
ADTRP, MS4A6A, KCTD5, ATP6V1E1, LZTFL1, ARNT2, ITM2C, STX12, ABHD5, DGKG, SIGLEC7, CALCOCO2, IQCB1, LRRFIP2, CALU, CLDN7, HHLA2, MS4A4A, ACO1, H2AC8, ARSB, SLC6A16, PTPRH, RNF114, MARCO,
FPR3, TREML2, ADPGK, ANKRD40CL, IL11, FUCA1, OR7E24, LCMT1, ABI3BP, LYZ, VCPIP1, NAGA, NPL, CETN2, C3orf52, GAGE1, EAF2, TUBAL3, DRC9, LLGL2, OGA, SIGLEC6, ACTL8, S100B, AP4E1,
MANBA, SMPD3, SLC28A2, BBS4, CREG1, LAMB4, CDK11A, TAF12, TTC21B, TXNIP, DAP3, OAZ2, NDUFB8, IFT27, ST3GAL5, NXPH4, NEIL3, H4C1, RIOK2, MKLN1, CD2, RETREG1, CRAT, BCL11B, SLC46A3,
CLCA1, CT55, ASB4, CCDC15, CDC45, TYROBP, CSF1R, HLA-DMB, BTRC, RAP1GAP, CDC40, SERF2, NEMP1, PHEX, PSAP, PIAS1, H2BC17, PMM1, NCOA4, KHDC4, PPP1R2, GDF9, PRKAR2B, SLC5A6, CIDEA,
GOLGA6A, IK, PNP, TMEM50B, ZNF394, TMEM59, ATP6V1F, PSMD1, MFSD1, PEX13, TSPAN3, GPA33, MMP20, MMP3, FKBPL, ADIPOR1, SEC13, SLC25A20, POLB, GABARAPL2, FCER1G, ANKHD1, USP15, HLA-DMA, ALDH2,
FYB1, CENPU, PMEL, PIK3R3, ARHGAP25, KRT34, LRRFIP1, UFD1, GPNMB, RHPN1-AS1, CEP76, H2BC3, HLA-DRB6, HDAC1, ECI2, IFT20, CRELD1, H1-2, PLA2G7, GLCE, NDUFB4, TBC1D15, CD3E, TSPAN7, SNX13,
KPNA6, H1-5, COL9A3, NALF2, POM121L9P, CPM, HTR4, SULT1A1, NDUFS3, POLR1C, RETSAT, TPMT, IPPK, IFNA14, THOC2, DIDO1, DPP6, LYVE1, WDR26, MMP1, RCAN3, ATP6V0C, DDX24, ABHD3, ZSWIM8,
HMGXB3, TRAT1, CYP27B1, CRELD2, BTAF1, SRF, NELL2, MCOLN1, ORMDL2, POLR2B, CD44, CD164, HOXC5, ZNF10, LILRB5, CDK5, CLEC10A, FIRRM, PDE6D, BTN2A2, HOXC11, BNIP3, CD209, GLO1, SP110,
GLUL, PPP2R5A, FAU, UBE2L6, GABPA, PSMA7, HINFP, KATNA1, MIS12, SEC23IP, TM7SF2, CHCHD7, NAGK, NAIP, MUC2, SEMA3E, MEP1A, PARP11

Decreased expression (197):
AGL, APBA3, CTBP1, MARCKS, CDK14, WDR43, KRAS, TRIM29, PPL, NSD2, USP22, WSB2, TSPAN12, TLK1, KRT17, MCC, CRIM1, LRRC32, JRKL, KRT14, SMYD5, TENM4, FZD1, BICC1, TGM1,
ZNF395, PRB3, TIMCC, NUP62, FMNL1, FAT2, VPS13B, SMAD7, OPA3, PTGER2, CDH6, ME3, PUF60, PDGFRB, SPRR3, NACC2, ICAM3, MTMR2, SPIN1, KRT16, PRR4, SLITRK5, URM1, EHBP1, GSDME,
HNRNPA3, TMPRSS11D, YWHAE, SCRIB, SMYD2, SPIDR, VWA8, KRT6A, WDR18, DOCK6, FOXP3, FXN, TANC2, SH3PXD2A, SERPINF2, DDX54, PARVB, CIZ1, PHLDA1, CHD9, IRAK1, ADGRL2, TIMM9, EPB41L2, ZBTB38,
SORL1, MAPK13, KCMF1, TFEB, PFAS, UNC45A, TBKBP1, SOX12, TYMS, FHOD3, DENR, CDK18, SLC35F2, EBI3, GRM8, PACS1, RABGGTA, AKAP8, ENC1, PRB4, NTAQ1, NLE1, KHDRBS3, SAP30L-AS1, CST2,
PKN1, CAMKK2, MOCS1, FANCL, SARS2, COL5A1, GPX2, CCDC91, STATH, FAM168A, TAF2, IKZF4, LTBP2, FGFBP1, SMAD3, PTPN9, NHLH2, SEH1L, LAMC2, PCIF1, IQSEC1, S100A2, ZFP36L1, CREBBP, DPYS,
LPO, GALNT10, PDGFA, RNF220, KRT6B, PDCL, PRB1, RBMS3, GALNT6, COX10, EXTL3, CAVIN3, RHOBTB3, SPRR1A, KRT23, STS, TNIP2, ZNF623, OR2H2, SCARA3, UPK2, SYNJ2, RBBP8, TP63, MED22,
CENPB, SMG5, NID1, YARS2, NDST1, VWA1, TLCD3A, VCAN, FNDC8, FBXW2, CAPN15, ZMYM2, SOWAHC, TMEM260, SMC3, TRIP10, PACS2, C12orf43, RAB14, CD70, SOS2, CTDSP1, CCND1, BCAT2, FKTN,
SLC12A8, AREL1, MLLT11, FAF2, SMS, ESRRA, TMX1, C1orf56, PATZ1, DMAC2, SHANK2, ADCY3, TBL1Y, RARG, RGS12, PADI3, CHRM3, SPRR2B, AHNAK2, UBTF, DAZAP1, KRT5

Gene list: BRD-K86159732
